Organism: Homo sapiens
Source: Harmonizome dataset Tahoe Therapeutics Tahoe 100M Perturbation Atlas
Set type: drug perturbation
Association: gene-drug perturbation associations by differential expression of gene following drug perturbation
Measurement: gene expression by RNA-seq

Increased expression (100):
AHNAK, JMJD1C, RUNX1, ZEB1, RPL4, C2CD2, HSPA5, ABL2, AGO2, SMURF2, ETS1, SGMS2, CORO1C, ELL2, MAPK8, BHLHE40, ATP13A3, ITGB1, RAD21, MCTP1, ASAP1, UBR5, EEF1A1, SPRED2, SPTAN1,
YWHAZ, PPP2R2A, PSME4, PTPN1, DYNC1H1, EXT1, MDM2, TEX10, NIPBL, CDK17, RASA2, STAT1, TM4SF19, AKAP12, ENO1, TXNRD1, ACTG1, ERO1A, CRY1, H1-4, RERE, EPB41L2, PUM1, CAPRIN2, PPP6R3,
NFKB1, PUM2, RCOR1, PTK2, ZFAND3, ARFGEF3, RNF19A, KDM3A, MKI67, NF1, UBC, OGA, H1-0, ANO6, ATAD2, SIPA1L1, CRIM1, HIVEP2, RPS6KA3, CHD7, USP3, USP9X, ENTPD7, ZBTB43, BRWD3,
BLZF1, SPAG9, CYRIB, JUN, ARFGEF2, CLTC, NSMCE2, MAP4K4, GFPT2, NSMAF, DIP2C, TJP1, PDS5A, PALM2AKAP2, IQGAP1, BIRC2, SMC5, SLC4A7, ZC3H11A, ERBIN, KLF6, PALS1, DDX60L, RPL6, KLF10

Decreased expression (100):
PABPC1 RPS6 RPS3 RPL37A RPS12 SEMA3A RPS8 RPL12 GAPDH RPL7A ZNF438 MT2A RPLP2 RPL8 RPL35A HSP90AA1 NAV3 RPL9 HMGA1 RPS19 RPL7 RPL23 FTL RPS25 TPT1
RPS29 RACK1 RPLP1 RPL11 HSP90B1 TMSB10 RPS13 TTR RPL30 RPS23 RPS17 RPL26 EEF2 EGR1 RPL13A RPL31 RPL28 RPL36 RPS20 EEF1G FRMD6 SLC38A2 RPLP0 RPL37 RPL5
P4HB NAP1L1 GLRX TIMP1 RPS10 HSP90AB1 HSPD1 RPS27A RPL19 RPS5 ASPH RPL34 NABP1 RPS14 DGKI EIF1 BNC2 EEF1D RPS15 PHLDA1 RPS16 MTDH HMGA2 HDAC9 RPS11
PKM TPM4 LDHB PFN1 RPS21 RPL10A SERPINE1 POTEF EPRS1 RBPJ EIF2S2 IFI16 PDIA3 S100A2 RPL35 ADAMTS6 RPL18 EXOC4 RPL38 RPL15 RPS27 RPL27 AKAP9 PCNX4 KRR1

Gene list: Belumosudil (mesylate)_RKO
Belumosudil (mesylate) perturbation in RKO cell line (Tahoe Therapeutics)
